Set: CRCGN017_MCF10A.TP53.M_24H:M09
Species: Homo sapiens
Database: Harmonizome dataset Carcinogenome Chemical Perturbation Carcinogenicity Signatures
Description: chlordane 11.09 um perturbation at 24 h in MCF10A.TP53.M (Carcinogenome)
Set type: small molecule perturbation
Association: gene-small molecule perturbation associations by differential expression of gene following small molecule perturbation
Measurement: gene expression by L1000 assay

Increased expression (7):
INTS3, GNAI1, AGL, PSMD2, TRIB3, PDLIM1, TCTN1

Decreased expression (14):
BASP1, TUBB6, CANT1, PCNA, ADI1, NT5DC2, GDF15, CDK4, NUSAP1, SLC7A5, CORO1A, ANXA2, PPIC, ALDH7A1
